AC-51-PY70_0.1uM
Homo sapiens, Harmonizome dataset NIBR DRUG-seq U2OS MoA Box Gene Expression Profiles

Dose=0.1uM, FPL-55712 free base, Leukotriene Synthesis Inhibitors;Leukotriene Antagonists targeting CYSLTR1, CYSLTR2 (Novartis, 105007)

Link: https://pubchem.ncbi.nlm.nih.gov/compound/105007
Set type: drug perturbation
Association: gene-drug perturbation associations by differential expression of gene following drug perturbation
Measurement: gene expression by RNA-seq

Increased expression (2):
PPDPF RHOG
